Gene set: BML-278
Species: Homo sapiens
Database: Enrichr library LINCS L1000 Chem Pert Consensus Sigs
Set type: genes differentially expressed after treatment with a drug or compound
Resource: https://maayanlab.cloud/sigcom-lincs/#/Download

Up-regulated or higher (247):
FZD6, PKP4, TGFA, MELK, DMBT1, SERTAD2, DUSP11, RNF6, ESPL1, MDFIC, TRIM22, AASDHPPT, CXCL9, MSH6, ARPP19, FEN1, NEK2, CDCP1, BSG, TRMT61B, KAZN, L1CAM, ZNF281, STK39, CLTA,
PSMD2, KCNJ2, RTCA, SMYD2, MME, HDAC9, SFRP1, HDDC2, TSPYL4, DSG2, DKK1, TBC1D9, SLCO2A1, ACAT1, MCM10, TFRC, PPP2R1B, TNFSF10, RAPGEF5, BUB1, SMS, ARG2, MTF2, RHOBTB1, POLR2A,
MAPK6, KRT18, SUV39H1, IFIT5, ELMO1, CA12, PTP4A1, CD55, HACD2, MSRB2, NXN, MYCN, TPBG, RBKS, GALC, ZNF586, MTX2, BPIFA1, PLK2, DTL, NAP1L3, ENPP2, MZT2A, TMPO, SLC35A2,
RELN, ANP32E, TSHR, CFAP20, PAFAH1B1, ADGRF5, MAB21L1, MAD2L1, PIEZO1, PTPRM, DUSP5, GDE1, BRD7, NUAK1, SLC6A8, USP13, MTMR6, GSTO1, HK2, ZNF580, TBL1XR1, VTCN1, ATP6V1D, FTSJ1, HACD1,
DUOX1, FASTKD3, TENM3, CA4, IGFBP6, NETO2, ANK3, IFIT1, DLC1, CADM1, SLC1A1, TMEM243, ANXA4, AMOTL2, EFHD1, COL11A1, ITFG1, GLS, AGL, GALNT14, PLS3, PSMB9, UBQLN2, P3H2, RNF7,
SFTPD, LIMCH1, PIP5K1B, FLRT3, ARHGEF3, KCNJ16, SFTPC, ATP13A3, CCNB1, AIM2, KRT7, PLK1, LAP3, DPYD, CCP110, NEUROD1, TGOLN2, ZBTB18, STX3, POSTN, CRABP1, LSM5, DLG1, MTA1, PFDN4,
LPCAT4, PLCXD1, HSD17B2, SMAD7, CRYAB, PLCL2, GNE, POLR2I, PLAAT4, COX7A2L, METTL9, STAM, SDHD, LIMA1, CCNI, REG1A, CD40, GNAS, DAZAP1, FXR1, BEX4, ATP5PF, SF3A2, CHEK1, SFTPB,
STC1, PVALB, CTNND1, ANPEP, FBXL5, FABP6, COL4A2, TRIP13, SHC1, UQCRFS1, CCN1, FZD2, MED28, LPAR6, IVNS1ABP, CEP170, PFN2, CCDC59, HSPA8, GCLM, PDZK1, ATP8A1, XPOT, RTN2, APLP2,
SLC75A1, SH3BP4, SAP30, SKP2, LBH, PPP2CA, TGIF1, ZBED2, AKR1C3, POLB, CEMIP2, IFI44, CITED2, CD74, DMXL2, DTX4, LRPPRC, CKS1B, PSMB3, AKR1B1, CTSZ, STMN2, TRIB3, MET, ACAA2,
TG, COL15A1, STMN1, NDUFB5, AGRN, REG1B, PSMA2, MX1, CYTIP, BEX1, UBE2A, MSH2, LMNB1, LAMP3, EPB41L4B, KCNJ15, TSPAN1, OAS2, ALDH1A1, MCFD2, GOLGA8A, EXT1

Down-regulated or lower (244):
TPST1, GEM, DPYSL3, GUCY1A1, SERPINB3, GAL, AIF1, SRPX, TYROBP, LRIG1, PLAT, ADGRE5, LGALS9, CXCL3, MLC1, RUBCNL, FCGBP, LTBP3, COMP, CLGN, STX1A, CXCL14, FARSA, SRPX2, LPP,
TFPI, LY6H, RNASE1, CHST7, PEX10, ST6GAL1, CHL1, SORBS1, DIRAS3, SELENOP, ITM2A, CSRP1, COL4A6, PTX3, BPHL, ID4, PLXDC1, ARG1, MSLN, ALDH1A3, DCLK1, FILIP1L, TMEM255A, AQP1, STEAP1,
CYFIP1, SPON2, ETV1, AUTS2, STK10, CST3, GSTM3, KHDRBS3, CDC37, MECOM, GFPT2, EDNRA, AHNAK2, EPHA4, LYPD1, VCAM1, MS4A4A, NRIP1, CAST, TMEM45A, GSAP, SPAG1, TRPM4, PYGB, C3AR1,
RAMP1, ITGB2, CCNL2, MAP7, COLGALT1, SFRP4, TRPS1, C3, MBP, MYLK, DACH1, FERMT2, SERPINB5, HOPX, SCML1, DFFB, CST7, KLK6, EPHA3, TOX, S100P, PGGHG, KCNMB1, PLTP, PILRB,
ADD3, KANK2, ATP2B4, LRRC17, WWTR1, IGFBP2, DTNA, TKTL1, EEF1D, BIN1, KLF5, TMOD1, AGR2, WLS, NOTCH2NLA, HPGD, SMOX, PMP2, ACADSB, ACAT2, C1R, CP, VSIG4, RNF167, KRT1,
FN1, SOD2, NDRG2, PTN, EFNB2, CEACAM5, GATA6, SYBU, MKNK1, SAT1, IKZF1, LCP2, PARP8, SLCO2B1, VAT1, CORO1A, FCER1G, DNAJB1, ELF3, CHI3L1, TIMP4, SEMA3C, PUF60, GUCY1B1, HPGDS,
BCHE, ADAP2, SERPINB6, SEMA3A, CYBB, SYNM, ELOVL5, CHCHD7, THBS4, TM7SF2, ASCL1, APOD, CPM, SPON1, FOXF1, AOC1, KLK10, SPINK1, ISLR, ZNF623, DNAJC12, TNFAIP2, CD14, RIPK2, FLNC,
WT1, WIPI1, POLR2J, HP, MATN2, SLC39A4, S100A2, CX3CR1, CYP39A1, MYH11, YTHDF1, G0S2, ZCCHC24, MSX1, CANT1, ALDH1A2, EMP3, SLA, DNAJA3, CPSF1, GZMK, COL14A1, PCDH9, LAPTM5, SOBP,
CYTH4, PLEK, FOXG1, PTP4A3, NR2F2, COL3A1, PDLIM3, IGSF6, GPM6B, GFAP, HSPA6, TNFRSF10B, IL33, LGMN, SERPINB4, PLPP3, RORA, TOM1L1, SCUBE2, RUNX1, CNPY3, ITPKB, TNFRSF1A, SCRG1, MEIS1,
HSD11B1, FCGRT, KLF2, MAFB, TSPAN8, PDGFRL, LIF, TREM2, ZBTB38, AQP3, GANAB, OGN, LPAR1, TMEM100, NPIPB3, AZGP1, PIK3IP1, IRAK1, SLPI
